Set: LJP006 HS578T 3H-fostamatinib-10
Species: Homo sapiens
Database: Enrichr library LINCS L1000 Chem Pert
Set type: genes differentially expressed after treatment with a drug or compound
Resource: https://clue.io/

Up-regulated or higher (32):
- AMACR (alpha-methylacyl-CoA racemase)
- ASPN (asporin)
- CBS (cystathionine beta-synthase)
- CCNG1 (cyclin G1)
- CDC25B (cell division cycle 25B)
- CEACAM5 (CEA cell adhesion molecule 5)
- COQ8A (coenzyme Q8A)
- DDIT4 (DNA damage inducible transcript 4)
- GLUL (glutamate-ammonia ligase)
- GPX3 (glutathione peroxidase 3)
- GSTP1 (glutathione S-transferase pi 1)
- HMOX1 (heme oxygenase 1)
- HOXA5 (homeobox A5)
- ID2 (inhibitor of DNA binding 2)
- KDM3A (lysine demethylase 3A)
- KRT19 (keratin 19)
- LAMA3 (laminin subunit alpha 3)
- MGP (matrix Gla protein)
- MKNK2 (MAPK interacting serine/threonine kinase 2)
- PPL (periplakin)
- PPP1R3C (protein phosphatase 1 regulatory subunit 3C)
- PPP2R5A (protein phosphatase 2 regulatory subunit B'alpha)
- SERPINB3 (serpin family B member 3)
- SIRT3 (sirtuin 3)
- SLC25A46 (solute carrier family 25 member 46)
- SOX4 (SRY-box transcription factor 4)
- SPON2 (spondin 2)
- TBC1D16 (TBC1 domain family member 16)
- TMT1A (thiol methyltransferase 1A)
- TNS1 (tensin 1)
- TXNIP (thioredoxin interacting protein)
- XYLT1 (xylosyltransferase 1)

Down-regulated or lower (83):
- ACTN1 (actinin alpha 1)
- ADGRL2 (adhesion G protein-coupled receptor L2)
- AKAP12 (A-kinase anchoring protein 12)
- ALDH1A1 (aldehyde dehydrogenase 1 family member A1)
- ALDH1A2 (aldehyde dehydrogenase 1 family member A2)
- AREG (amphiregulin)
- ARHGAP29 (Rho GTPase activating protein 29)
- ARID5B (AT-rich interaction domain 5B)
- ARL4C (ARF like GTPase 4C)
- ARPP19 (cAMP regulated phosphoprotein 19)
- ATF3 (activating transcription factor 3)
- ATP2B1 (ATPase plasma membrane Ca2+ transporting 1)
- CCL2 (C-C motif chemokine ligand 2)
- CCN1 (cellular communication network factor 1)
- CCN2 (cellular communication network factor 2)
- CD200 (CD200 molecule)
- CEBPD (CCAAT enhancer binding protein delta)
- CEMIP2 (cell migration inducing hyaluronidase 2)
- CHIC2 (cysteine rich hydrophobic domain 2)
- CHN1 (chimerin 1)
- CXCL11 (C-X-C motif chemokine ligand 11)
- CXCL9 (C-X-C motif chemokine ligand 9)
- DKK1 (dickkopf Wnt signaling pathway inhibitor 1)
- DLC1 (DLC1 Rho GTPase activating protein)
- DUSP14 (dual specificity phosphatase 14)
- DUSP6 (dual specificity phosphatase 6)
- EDN1 (endothelin 1)
- EDN3 (endothelin 3)
- EFNB2 (ephrin B2)
- EGR2 (early growth response 2)
- EGR3 (early growth response 3)
- EMP1 (epithelial membrane protein 1)
- ENC1 (ectodermal-neural cortex 1)
- EPHA2 (EPH receptor A2)
- F2RL1 (F2R like trypsin receptor 1)
- FERMT2 (FERM domain containing kindlin 2)
- FEZ2 (fasciculation and elongation protein zeta 2)
- FGF13 (fibroblast growth factor 13)
- FOSB (FosB proto-oncogene, AP-1 transcription factor subunit)
- FOSL1 (FOS like 1, AP-1 transcription factor subunit)
- FST (follistatin)
- GADD45A (growth arrest and DNA damage inducible alpha)
- GADD45B (growth arrest and DNA damage inducible beta)
- GBP1 (guanylate binding protein 1)
- GLIPR1 (GLI pathogenesis related 1)
- HBEGF (heparin binding EGF like growth factor)
- HMGCR (3-hydroxy-3-methylglutaryl-CoA reductase)
- HMGCS1 (3-hydroxy-3-methylglutaryl-CoA synthase 1)
- HOMER1 (homer scaffold protein 1)
- IER3 (immediate early response 3)
- INSIG1 (insulin induced gene 1)
- JUN (Jun proto-oncogene, AP-1 transcription factor subunit)
- KLF6 (KLF transcription factor 6)
- LDLR (low density lipoprotein receptor)
- MAFF (MAF bZIP transcription factor F)
- MAP2K3 (mitogen-activated protein kinase kinase 3)
- MCL1 (MCL1 apoptosis regulator, BCL2 family member)
- MEIS2 (Meis homeobox 2)
- MIR22HG (MIR22 host gene)
- MSMO1 (methylsterol monooxygenase 1)
- MYC (MYC proto-oncogene, bHLH transcription factor)
- NAV3 (neuron navigator 3)
- NEDD9 (neural precursor cell expressed, developmentally down-regulated 9)
- NR4A1 (nuclear receptor subfamily 4 group A member 1)
- NR4A3 (nuclear receptor subfamily 4 group A member 3)
- NRG1 (neuregulin 1)
- PEG3 (paternally expressed 3)
- PHKA1 (phosphorylase kinase regulatory subunit alpha 1)
- PHLDA1 (pleckstrin homology like domain family A member 1)
- PHLDA2 (pleckstrin homology like domain family A member 2)
- PLAUR (plasminogen activator, urokinase receptor)
- PMAIP1 (phorbol-12-myristate-13-acetate-induced protein 1)
- PRKACB (protein kinase cAMP-activated catalytic subunit beta)
- PTHLH (parathyroid hormone like hormone)
- RBP1 (retinol binding protein 1)
- RHOB (ras homolog family member B)
- RRS1 (regulator of ribosome synthesis 1)
- SCG5 (secretogranin V)
- SOX9 (SRY-box transcription factor 9)
- TBC1D9 (TBC1 domain family member 9)
- TCIM (transcriptional and immune response regulator)
- THBS1 (thrombospondin 1)
- TUBB2A (tubulin beta 2A class IIa)
